Gene list: Ixazomib_NCI-H661
Species: Homo sapiens
Database: Harmonizome dataset Tahoe Therapeutics Tahoe 100M Perturbation Atlas
Description: Ixazomib perturbation in NCI-H661 cell line (Tahoe Therapeutics)
Set type: drug perturbation
Association: gene-drug perturbation associations by differential expression of gene following drug perturbation
Measurement: gene expression by RNA-seq

Increased expression (100):
NTM, TSC22D2, TRIO, IMMP2L, COL11A1, COL5A2, ANKRD33B, DSCAM, TGFB2, HSPA5, HDAC9, MED13L, UACA, SAMD4A, HSP90AA1, NFAT5, RBMS3, JUN, GARS1, HSP90AB1, THBS1, RERE, SMURF2, MB21D2, PRKDC,
BHLHE40, TAS2R14, UBE2K, OSBPL10, NRG1, COL3A1, BRD2, CRY1, GSK3B, RIMS2, ZEB2, HMCN1, GMDS, H2AC6, PICALM, MCL1, ZC3H15, ENAH, ASCC3, FNDC3B, NFKBIA, SMG1, SLC38A1, KIF5B, EEF1A1,
SLC44A5, ZNF217, STAT1, LAMC1, PLK2, RFPL4B, SET, ATXN1, PCDH18, PPP1R15A, GSE1, APLP2, BRWD1, SLC2A3, PPP4R1, PPFIBP1, KDM6A, UBE2B, NBAS, KLF7, CAPZA2, CCNY, SLC4A7, WNK1, PUM2,
MTMR3, FNBP1L, MTCL1, POU2F1, MIER1, PHLDA1, MAML2, NFIB, TMEM64, ITSN2, RB1CC1, HIVEP2, DDIT4, SRP54, CNBP, ZFP30, YAP1, BMPR1A, PRKCSH, ITGB1, ARRDC3, HCN1, TCF7L2, GRB10, MBNL1

Decreased expression (100):
- VIM (vimentin)
- GPC3 (glypican 3)
- GAPDH (glyceraldehyde-3-phosphate dehydrogenase)
- TOP2A (DNA topoisomerase II alpha)
- CDH6 (cadherin 6)
- MDK (midkine)
- RPL35A (ribosomal protein L35a)
- RPS12 (ribosomal protein S12)
- ENO1 (enolase 1)
- PCLO (piccolo presynaptic cytomatrix protein)
- RPLP1 (ribosomal protein lateral stalk subunit P1)
- RPS6 (ribosomal protein S6)
- GNAS (GNAS complex locus)
- CENPF (centromere protein F)
- RPLP2 (ribosomal protein lateral stalk subunit P2)
- RPS8 (ribosomal protein S8)
- SEPTIN7 (septin 7)
- RPL31 (ribosomal protein L31)
- MKI67 (marker of proliferation Ki-67)
- TMSB10 (thymosin beta 10)
- SOX5 (SRY-box transcription factor 5)
- TPT1 (tumor protein, translationally-controlled 1)
- RPL11 (ribosomal protein L11)
- RPL37A (ribosomal protein L37a)
- PKM (pyruvate kinase M1/2)
- RPL19 (ribosomal protein L19)
- PTMA (prothymosin alpha)
- RPL9 (ribosomal protein L9)
- RIGI (RNA sensor RIG-I)
- PLEKHA5 (pleckstrin homology domain containing A5)
- SRRM2 (serine/arginine repetitive matrix 2)
- FAF1 (Fas associated factor 1)
- GLI3 (GLI family zinc finger 3)
- ISG15 (ISG15 ubiquitin like modifier)
- BNIP3 (BCL2 interacting protein 3)
- NCAM2 (neural cell adhesion molecule 2)
- N4BP2L2 (NEDD4 binding protein 2 like 2)
- SNX6 (sorting nexin 6)
- CCL5 (C-C motif chemokine ligand 5)
- RPS27A (ribosomal protein S27a)
- CNRIP1 (cannabinoid receptor interacting protein 1)
- RPS13 (ribosomal protein S13)
- SLC25A5 (solute carrier family 25 member 5)
- RPS5 (ribosomal protein S5)
- ADGRV1 (adhesion G protein-coupled receptor V1)
- CENPE (centromere protein E)
- PCBP2 (poly(rC) binding protein 2)
- RACK1 (receptor for activated C kinase 1)
- RASAL2 (RAS protein activator like 2)
- FOXP2 (forkhead box P2)
- DCBLD2 (discoidin, CUB and LCCL domain containing 2)
- B2M (beta-2-microglobulin)
- RAD21 (RAD21 cohesin complex component)
- HIP1 (huntingtin interacting protein 1)
- RPL8 (ribosomal protein L8)
- HSPB1 (heat shock protein family B (small) member 1)
- RPS19 (ribosomal protein S19)
- AHNAK (AHNAK nucleoprotein)
- PGK1 (phosphoglycerate kinase 1)
- RPL38 (ribosomal protein L38)
- PSMA7 (proteasome 20S subunit alpha 7)
- RPS4X (ribosomal protein S4 X-linked)
- ZNF385D (zinc finger protein 385D)
- RAD51B (RAD51 paralog B)
- ANK2 (ankyrin 2)
- PCYOX1 (prenylcysteine oxidase 1)
- RPS29 (ribosomal protein S29)
- NACA (nascent polypeptide associated complex subunit alpha)
- MRPS30 (mitochondrial ribosomal protein S30)
- TPX2 (TPX2 microtubule nucleation factor)
- DNAJC1 (DnaJ heat shock protein family (Hsp40) member C1)
- EAPP (E2F associated phosphoprotein)
- YBX1 (Y-box binding protein 1)
- LHFPL6 (LHFPL tetraspan subfamily member 6)
- SMC4 (structural maintenance of chromosomes 4)
- SORBS2 (sorbin and SH3 domain containing 2)
- PABPC1 (poly(A) binding protein cytoplasmic 1)
- ATRX (ATRX chromatin remodeler)
- MEIS2 (Meis homeobox 2)
- ADGRL3 (adhesion G protein-coupled receptor L3)
- AP3B1 (adaptor related protein complex 3 subunit beta 1)
- PRRC2C (proline rich coiled-coil 2C)
- RPS21 (ribosomal protein S21)
- RPS10 (ribosomal protein S10)
- CLOCK (clock circadian regulator)
- MINDY2 (MINDY lysine 48 deubiquitinase 2)
- RPS25 (ribosomal protein S25)
- SMYD3 (SET and MYND domain containing 3)
- RPL5 (ribosomal protein L5)
- APOE (apolipoprotein E)
- SOX2 (SRY-box transcription factor 2)
- HNRNPA2B1 (heterogeneous nuclear ribonucleoprotein A2/B1)
- PRTG (protogenin)
- CTNNA3 (catenin alpha 3)
- RPS24 (ribosomal protein S24)
- RPL26 (ribosomal protein L26)
- MPG (N-methylpurine DNA glycosylase)
- BEX3 (brain expressed X-linked 3)
- PRR16 (proline rich 16)
- PCDH9 (protocadherin 9)
